Organism: Homo sapiens
Source: CM4AI KOLF21J CRISPRi Gene Perturbation Atlas, Harmonizome

Up-regulated genes (217):
ABCC12, ABCG8, ADAM8, AHR, AKR1B15, ALPG, ANAPC16, ANKRD1, ANXA1, AQP1, ARHGAP40, ARHGAP9, ARL13B, ARMC1, ASNS, ATP10B, ATP6V0D2, B9D1, BNC1, BRINP3, BTBD16, BTBD7, C10orf53, C11orf87, C15orf62,
C1orf105, C20orf204, C6orf163, C9orf43, CAGE1, CATSPER1, CCDC92, CCR3, CD3E, CEBPE, CHAD, CLEC18B, CNNM4, COL11A1, COL6A5, CRX, CRYBA1, CSRNP2, CYP2E1, DCAF12L2, DCX, DDX10, DGKE, DMBX1, DMP1,
DPRX, DRC1, DRD2, DUSP15, EIF2S3B, ELMOD1, EPHA10, ERAS, ERP27, ERVFRD-1, FAM240A, FAM86B2, FGF21, FGL2, G6PC2, GADL1, GAGE10, GALNT7, GCNT2, GDF9, GGT6, GJB4, GLRA1, GNA15, GNG13,
GOLGA8N, GPD1, GPR37L1, GRIN3B, GRXCR1, GSTM2, GUCY2D, H2AC1, H2BC12L, HCRT, HEPACAM, HIGD2B, HNF1A, HSD17B13, IFITM10, INHA, IZUMO1, KCNJ4, KCNK15, KIF12, KIF25, KLF1, KPNA3, LAMA3, LENG1,
LIX1, LMOD3, LNX2, LOC124900192, LRBA, LRRN4, LTC4S, LY6G6D, MAFA, MAJIN, MARCHF5, MCHR1, MED22, MICAL2, MMP20, MRPL53, MTMR11, MYL3, MYO7A, NEBL, NOBOX, NOSIP, NPB, NPIPA7, NUDT12,
OOSP4B, OR14J1, OR2T8, OR52E5, PALM2AKAP2, PALS2, PARP15, PCDHGB1, PCDHGB2, PCNX2, PDLIM7, PGLYRP1, PIK3R3, PIWIL1, POU1F1, PPBP, PRAP1, PRICKLE4, PSCA, PTGER4, PVRIG, RAB25, RANBP3L, RASGEF1B, RBM48,
RDH16, REN, RHEX, RHOJ, RNF39, ROBO4, ROM1, RSPO3, RTL5, RTP5, RUFY4, SAMD5, SERPINA10, SIX3, SLC22A6, SLC22A8, SLC2A2, SLC39A12, SLC39A5, SLC6A17, SMIM36, SMKR1, SNCG, SNX9, SOCS1,
SPATA31E1, SPINT3, SPINT4, SPRR2E, STAB1, STEAP4, SULT1A4, SULT6B1, TAS2R46, TCEANC2, TDRD9, TEKT5, TEX13A, TGM1, TGM6, TLR7, TLX2, TMEM40, TMEM53, TMPRSS11A, TMPRSS4, TNFRSF6B, TNFSF13, TOP3A, TP73,
TRIM72, UBE2QL1, UVRAG, WAC, XCL1, XIRP2, XK, ZCCHC8, ZFP57, ZFR, ZIC1, ZNF347, ZNF441, ZNF461, ZNF491, ZNF554, ZNF835

Silenced gene: LRRC10B
